Organism: Homo sapiens
Source: Enrichr library LINCS L1000 Chem Pert Consensus Sigs
Set type: genes differentially expressed after treatment with a drug or compound
Resource: https://maayanlab.cloud/sigcom-lincs/#/Download

Up-regulated or higher (246):
ABCC4, ACAA2, ACAN, ACKR3, ACSM3, ADA, ADAMTS5, ADM, AGRN, ALCAM, AMIGO2, AMOTL2, ANGPTL2, APBB2, APLP1, ARMCX2, ASNS, ASRGL1, ATIC, ATP6V1D, BANP, BICC1, BNC2, BOP1, BRD3,
BST2, CA12, CALB1, CAMKK2, CASP2, CASP7, CBS, CCL11, CCR2, CCT2, CD200, CD248, CDC20, CHAC1, CHFR, CHMP4A, CHN2, CNPY3, CRNKL1, CST7, CTPS1, CTSK, CXCL1, CXCL14, CXCL3,
CXCL5, CYFIP2, CYTIP, DACH1, DACT1, DAPK1, DDAH1, DDIT4, DDX1, DDX60, DEK, DENND5A, DIPK1A, DLD, DLGAP4, DNAJB4, DNAJB6, DNM3, DNTT, DOCK10, DUSP7, ECI2, ECPAS, EEF1A2, EIF1AY,
EIF2S3, ENO2, ERBB4, EVI2A, FAR2, FCGR3B, FGFR1, FKBP11, FUT8, FZD10, G0S2, GAB2, GATA6, GRK5, GZMB, HBB, HERC5, HILPDA, HIVEP2, HK2, HLA-DRB1, HMGA1, HMOX1, HOXC10, HPS4,
HSPA12A, HSPA1A, HSPA8, HSPB7, IFI27, IFI35, IFI6, IFIH1, IFIT1, IFIT3, IFIT5, IFITM1, IFNAR2, IFRD2, IGFBP4, IL24, IL7R, IMPDH2, INA, IRF7, ISG15, IVNS1ABP, JCHAIN, KCNJ15, KCNJ2,
KCTD14, KDM5D, KRT23, LAMP5, LBH, LGR5, LIF, LOXL2, LPAR1, LSM2, LSP1, LY6E, LYPD1, MBTPS1, MCTP1, MMD, MME, MMP12, MMP3, MMP7, MTA1, MTCL1, MTHFD1, MX1, MXRA8,
MYBL1, MYRF, MZB1, NAV3, NEDD9, NES, NOC3L, NOL11, NPDC1, NRCAM, NRIP1, NTRK2, NUDCD3, OAS1, OAS2, OPTN, P3H2, PALM, PBX1, PDE4DIP, PDGFRA, PENK, PFKL, PHGDH, PJA1,
PKIA, PKP4, PLIN2, PNMA2, PPP1R1A, PPP3CB, PROM1, PRPF4, PTGER2, PTGES, PTGIS, PTP4A3, PUF60, PUS7, PWP1, RCAN1, RCAN2, RGS3, RIC8B, RRM1, RRS1, RTN2, SCG5, SCN3A, SCUBE2,
SEMA4C, SH3BP4, SLAMF7, SLC16A6, SLC4A2, SLC4A4, SLC7A1, SLC7A11, SLC7A5, SLCO4A1, SMAD3, SMC6, SPOCK1, SRC, STC2, STK38, SULF1, SV2C, TAF5, TFAP2A, THAP11, THY1, TIMM9, TLK2, TLR4,
TM9SF3, TMEM184B, TMEM268, TNFAIP6, TNFAIP8, TNFRSF1B, TPBG, TRIM16, TRIP6, TSPOAP1, TYMS, UCHL1, UCK2, USP18, UTP25, VAT1, VCAM1, XAF1, ZNF146, ZNF239, ZSCAN18

Down-regulated or lower (246):
PPL MAP7 EHF HS3ST3A1 COL4A5 NBPF10 CD164 TACSTD2 GPATCH8 CRISP3 C1QB CAST SKP2 SERPINA3 NUPR1 NR2F1 SPINK2 ARHGDIB APOC2 MT1X ADAM28 PER1 IGFBP2 SORL1 HMGCS1
TP53I3 LIMS1 PAQR3 SEC63 RAB4A LGALS3 MALL F3 FABP7 ROBO1 SFRP1 NPC2 SCPEP1 STUB1 ADH1B ACYP2 IFT57 CAPZB FGG MSMB UBE2E3 MTUS1 MAGEA6 LRRC59 APOA2
NDNF S100A14 SERPINA5 GSTP1 MGP SCGB1A1 SFTPC MKNK2 MSMO1 AKR1B10 CYP51A1 TCTA HSF2 PERP EDNRA SQLE MAGEA3 SELENOP GDE1 AGR2 IDI1 GM2A PELI1 IFNGR1 CPD
STX1A CDH1 CSTA SIK1 AQP3 KRT5 CEACAM6 SFTPB HOPX CPE AKR1C1 SFTPA2 SCNN1A AHSG TMT1A DENND1B DEFA4 TMEM131L PEX3 HLA-DQB1 HSD17B6 ARHGEF3 C4BPA CETN2 TARDBP
IL6ST HLA-DMB TMEM123 TMEM230 LDLR HP DHRS11 EMP2 ORM1 FCGBP MBD2 GLUL AKR1C2 UQCR10 ANGPT1 SGK1 LPCAT1 PAX5 APOC3 AFP ANOS1 MMP9 SLC34A2 SLPI CCNB2
APOB CXADR PRG2 ST6GAL1 CP C1QA APOA1 ZBTB16 ACOT13 IGF2BP3 MT1E SI KRT81 SULT1A1 BTG3 EDN3 SERPINF1 GOLT1B SKAP2 AQP4 FMO5 TNFAIP3 ZC3HAV1 SCD ATP6V0C
A2M CST6 BAALC SCAF4 IL1R1 ERG28 VCL FOLR1 GSTA1 CIB1 CXCL9 MPZL2 MAFB PON3 ARHGAP29 SPTSSA TFPI CALD1 TFG PANK3 FBXL12 CRYBG1 CYP4B1 IRF6 SDC2
TIMP3 ATOX1 PSCA ARID4B TMEM267 MT1G AHNAK DIO1 FN1 CES1 ELOB PNISR INSIG1 PON2 CD52 SNRNP25 CLIC4 CHP1 DDA1 SMPDL3A DPM3 SHC1 ZNF185 TXNIP NSDHL
DHCR24 MAGEA12 RPL10 SFTPD CITED2 SLC22A3 FBXO11 STK17A RAB25 WWTR1 CDS1 CCDC6 SRSF10 MCL1 SC5D NKX2-1 MARCKS SUB1 MT1HL1 CTTN SERPINA1 LMO2 FGF13 S100A10 TENT5A
CTSH ANXA1 SF3B5 TUBB6 NCK1 MSLN FGFBP1 LGALS2 SNAI2 LGR4 IRS2 PTP4A1 GPC3 CCL19 NME4 CLN5 LPIN1 ACOX2 LYRM2 SYBU S100P

Gene list: YM-90709
